# CPC002 PC3 6H-trichostatin a-10.0

Organism: Homo sapiens
Source: Enrichr library LINCS L1000 Chem Pert
Set type: genes differentially expressed after treatment with a drug or compound
Resource: https://clue.io/

Up-regulated or higher (79):
PLS1 AQP4 ANXA11 CYLD CORO1A DHRS12 ARHGAP28 NEUROG3 CD84 CLCN7 CCND1 CRISP1 HDAC6 TMEM97 CHRDL1 HOMER3 IGHM ABI2 AKAP10 HIC2 FBXO24 DKC1 LCN2 CCNA1 DSG2
CACNA1F ZNF451 ABR GINS3 GADD45A PTK2B FOXC2 NAXD KIF18B LEPR MELK AP2B1 HSPH1 C3orf36 PRY GTF2E2 ARHGAP11A ABRAXAS2 KAZN WASHC3 C2CD2L CDK13 ATXN2L ARPP19 APOC1
PROS1 CLASP2 CA4 MAP3K4 CCDC144A KIT DICER1 FYN DNAH3 UBE2C ISOC1 DPT SKIC2 ESR1 CALD1 MTERF3 ZNF586 GRK6 FUT1 CA12 APBB2 ANKRA2 PPIG DAG1 ARID1A
BCAT1 APOE CAPN9 ARL4C

Down-regulated or lower (44):
DAXX, B3GALT1, BMP6, CHD3, VAV3, CCDC81, HTR3A, ADSL, CDKN1C, RFX5, PNMA2, FOXG1, BMP4, CTNND1, LPGAT1, ARAP2, ARHGAP32, ARID4B, BAHCC1, ASMT, PCLAF, DSP, RUVBL1, SH3BP5, AGK,
PCM1, DOCK6, TCERG1, DCAF6, BECN1, TMCO1, ADM, METRN, CENPM, ELK4, GAPDH, CASP3, CBS, CAMSAP2, NUSAP1, CACNA1G, JMJD6, HLA-DMA, SATB1
